Organism: Homo sapiens
Source: Harmonizome dataset LINCS L1000 CMAP Signatures of Differentially Expressed Genes for Small Molecules
Set type: small molecule perturbation
Association: gene-small molecule associations by differential expression of gene following small molecule perturbation
Measurement: gene expression by L1000 assay

Increased expression (88):
- VEGFA (vascular endothelial growth factor A)
- ASNS (asparagine synthetase (glutamine-hydrolyzing))
- SLC1A4 (solute carrier family 1 member 4)
- HMOX1 (heme oxygenase 1)
- CRABP2 (cellular retinoic acid binding protein 2)
- SLC3A2 (solute carrier family 3 member 2)
- RBPJ (recombination signal binding protein for immunoglobulin kappa J region)
- TNFAIP6 (TNF alpha induced protein 6)
- MPO (myeloperoxidase)
- DDIT3 (DNA damage inducible transcript 3)
- TPBG (trophoblast glycoprotein)
- ASS1 (argininosuccinate synthase 1)
- BEX1 (brain expressed X-linked 1)
- ARG2 (arginase 2)
- AARS1 (alanyl-tRNA synthetase 1)
- PSAT1 (phosphoserine aminotransferase 1)
- TIMP1 (TIMP metallopeptidase inhibitor 1)
- SERPINB2 (serpin family B member 2)
- JUND (JunD proto-oncogene, AP-1 transcription factor subunit)
- CXCL8 (C-X-C motif chemokine ligand 8)
- EIF1 (eukaryotic translation initiation factor 1)
- FKBP14 (FKBP prolyl isomerase 14)
- GARS1 (glycyl-tRNA synthetase 1)
- TMEM45A (transmembrane protein 45A)
- IL6 (interleukin 6)
- FOXO3 (forkhead box O3)
- DUSP4 (dual specificity phosphatase 4)
- HSPA13 (heat shock protein family A (Hsp70) member 13)
- MSMO1 (methylsterol monooxygenase 1)
- RHOB (ras homolog family member B)
- ARHGEF2 (Rho/Rac guanine nucleotide exchange factor 2)
- INSIG1 (insulin induced gene 1)
- FNDC3B (fibronectin type III domain containing 3B)
- CREB3L2 (cAMP responsive element binding protein 3 like 2)
- TSC22D3 (TSC22 domain family member 3)
- FUT1 (fucosyltransferase 1 (H blood group))
- TXNIP (thioredoxin interacting protein)
- KLF6 (KLF transcription factor 6)
- NFIL3 (nuclear factor, interleukin 3 regulated)
- FADS1 (fatty acid desaturase 1)
- LTF (lactotransferrin)
- VTCN1 (V-set domain containing T cell activation inhibitor 1)
- TRIB3 (tribbles pseudokinase 3)
- SLC7A11 (solute carrier family 7 member 11)
- DUSP6 (dual specificity phosphatase 6)
- BTG1 (BTG anti-proliferation factor 1)
- 1060P11.3
- SOX4 (SRY-box transcription factor 4)
- LGALS1 (galectin 1)
- WARS1 (tryptophanyl-tRNA synthetase 1)
- NUCB2 (nucleobindin 2)
- MYC (MYC proto-oncogene, bHLH transcription factor)
- DHCR7 (7-dehydrocholesterol reductase)
- AREG (amphiregulin)
- NR4A2 (nuclear receptor subfamily 4 group A member 2)
- KRT23 (keratin 23)
- PHGDH (phosphoglycerate dehydrogenase)
- LDLR (low density lipoprotein receptor)
- SEC63 (SEC63 protein translocation regulator)
- PCK2 (phosphoenolpyruvate carboxykinase 2, mitochondrial)
- SFRP1 (secreted frizzled related protein 1)
- SQLE (squalene epoxidase)
- KDM3A (lysine demethylase 3A)
- MUC5B (mucin 5B, oligomeric mucus/gel-forming)
- CD55 (CD55 molecule (Cromer blood group))
- SCGB2A2 (secretoglobin family 2A member 2)
- BHLHE40 (basic helix-loop-helix family member e40)
- STC2 (stanniocalcin 2)
- IFRD1 (interferon related developmental regulator 1)
- CDKN2A (cyclin dependent kinase inhibitor 2A)
- CHAC1 (ChaC glutathione specific gamma-glutamylcyclotransferase 1)
- TXNL4B (thioredoxin like 4B)
- ATF4 (activating transcription factor 4)
- ATF3 (activating transcription factor 3)
- FOSB (FosB proto-oncogene, AP-1 transcription factor subunit)
- SCD (stearoyl-CoA desaturase)
- VIM (vimentin)
- HMGCS1 (3-hydroxy-3-methylglutaryl-CoA synthase 1)
- HMGCR (3-hydroxy-3-methylglutaryl-CoA reductase)
- IARS1 (isoleucyl-tRNA synthetase 1)
- YARS1 (tyrosyl-tRNA synthetase 1)
- SCGB2A1 (secretoglobin family 2A member 1)
- PEG10 (paternally expressed 10)
- DDIT4 (DNA damage inducible transcript 4)
- LCN2 (lipocalin 2)
- IER3 (immediate early response 3)
- ELANE (elastase, neutrophil expressed)
- SLC7A5 (solute carrier family 7 member 5)

Decreased expression (47):
ADH5, AGT, ATF5, B3GNT1, C1orf115, C1orf116, CASP6, CCNF, CD47, CDC42, COX11, CROT, CTSH, CXCL14, DAB2, DDX3Y, DKK3, DLD, DNAJB1, DPYSL2, EFNB2, EIF1AY, EMP1, FAR2, FOLR1,
GJA1, HLA-DQB1, HMGCS2, HPGD, HSPA1A, IGFBP6, KDM5D, LGALS3, LYPLA1, LYSET, MET, MREG, MRPL15, PDGFA, PHB1, PPIF, PTGER4, RPS4Y1, SELENOP, SRSF1, TSPAN8, WWP1

Gene set: BRD-K80786583_-666_MCF7_6.0_h_10.0_um
